LJP006 HME1 3H-gefitinib-0.37
Homo sapiens, Enrichr library LINCS L1000 Chem Pert

Set type: genes differentially expressed after treatment with a drug or compound
Resource: https://clue.io/

Up-regulated or higher (38):
- GPRC5B (G protein-coupled receptor class C group 5 member B)
- ABHD4 (abhydrolase domain containing 4, N-acyl phospholipase B)
- CDKN1B (cyclin dependent kinase inhibitor 1B)
- COL11A1 (collagen type XI alpha 1 chain)
- TOB1 (transducer of ERBB2, 1)
- CLU (clusterin)
- STOM (stomatin)
- OPTN (optineurin)
- PCK1 (phosphoenolpyruvate carboxykinase 1)
- GPM6B (glycoprotein M6B)
- GADD45B (growth arrest and DNA damage inducible beta)
- PCNA (proliferating cell nuclear antigen)
- TPD52L1 (TPD52 like 1)
- NFIL3 (nuclear factor, interleukin 3 regulated)
- BIRC3 (baculoviral IAP repeat containing 3)
- CENPU (centromere protein U)
- TNIK (TRAF2 and NCK interacting kinase)
- GPNMB (glycoprotein nmb)
- ID3 (inhibitor of DNA binding 3)
- IMPA2 (inositol monophosphatase 2)
- ACACB (acetyl-CoA carboxylase beta)
- MATN2 (matrilin 2)
- TSC22D3 (TSC22 domain family member 3)
- MEIS2 (Meis homeobox 2)
- TWIST1 (twist family bHLH transcription factor 1)
- TUBB6 (tubulin beta 6 class V)
- NPR3 (natriuretic peptide receptor 3)
- MFAP5 (microfibril associated protein 5)
- CCNG1 (cyclin G1)
- UCHL1 (ubiquitin C-terminal hydrolase L1)
- TMT1A (thiol methyltransferase 1A)
- CPE (carboxypeptidase E)
- GAS1 (growth arrest specific 1)
- TRIM2 (tripartite motif containing 2)
- CSRP2 (cysteine and glycine rich protein 2)
- GREM1 (gremlin 1, DAN family BMP antagonist)
- PLAGL1 (PLAG1 like zinc finger 1)
- PEG10 (paternally expressed 10)

Down-regulated or lower (81):
- ADAM28 (ADAM metallopeptidase domain 28)
- AKAP12 (A-kinase anchoring protein 12)
- ALCAM (activated leukocyte cell adhesion molecule)
- ALOX5AP (arachidonate 5-lipoxygenase activating protein)
- AREG (amphiregulin)
- ARHGEF2 (Rho/Rac guanine nucleotide exchange factor 2)
- ASPH (aspartate beta-hydroxylase)
- BCL2A1 (BCL2 related protein A1)
- CBLB (Cbl proto-oncogene B)
- CCL4 (C-C motif chemokine ligand 4)
- CCND1 (cyclin D1)
- CD14 (CD14 molecule)
- CEACAM1 (CEA cell adhesion molecule 1)
- CES1 (carboxylesterase 1)
- CHIC2 (cysteine rich hydrophobic domain 2)
- CHST15 (carbohydrate sulfotransferase 15)
- CP (ceruloplasmin)
- CRLF1 (cytokine receptor like factor 1)
- DKK1 (dickkopf Wnt signaling pathway inhibitor 1)
- DUSP2 (dual specificity phosphatase 2)
- DUSP4 (dual specificity phosphatase 4)
- DUSP5 (dual specificity phosphatase 5)
- DUSP6 (dual specificity phosphatase 6)
- EFHD2 (EF-hand domain family member D2)
- ELK3 (ETS transcription factor ELK3)
- EPHA2 (EPH receptor A2)
- EREG (epiregulin)
- ETV1 (ETS variant transcription factor 1)
- ETV5 (ETS variant transcription factor 5)
- F2RL1 (F2R like trypsin receptor 1)
- FGB (fibrinogen beta chain)
- FGG (fibrinogen gamma chain)
- FOSL1 (FOS like 1, AP-1 transcription factor subunit)
- G0S2 (G0/G1 switch 2)
- GCLM (glutamate-cysteine ligase modifier subunit)
- GK (glycerol kinase)
- GSAP (gamma-secretase activating protein)
- GZMA (granzyme A)
- HAS2 (hyaluronan synthase 2)
- HMGA2 (high mobility group AT-hook 2)
- HOMER1 (homer scaffold protein 1)
- HS3ST1 (heparan sulfate-glucosamine 3-sulfotransferase 1)
- HSPH1 (heat shock protein family H (Hsp110) member 1)
- IER3 (immediate early response 3)
- IGFBP4 (insulin like growth factor binding protein 4)
- IL1B (interleukin 1 beta)
- IL1RN (interleukin 1 receptor antagonist)
- JUN (Jun proto-oncogene, AP-1 transcription factor subunit)
- KRT19 (keratin 19)
- LAT2 (linker for activation of T cells family member 2)
- LIF (LIF interleukin 6 family cytokine)
- LTF (lactotransferrin)
- LYZ (lysozyme)
- MAFF (MAF bZIP transcription factor F)
- MARCKSL1 (MARCKS like 1)
- MYC (MYC proto-oncogene, bHLH transcription factor)
- NR2F1 (nuclear receptor subfamily 2 group F member 1)
- PHLDA1 (pleckstrin homology like domain family A member 1)
- PHLDA2 (pleckstrin homology like domain family A member 2)
- PLAUR (plasminogen activator, urokinase receptor)
- PNP (purine nucleoside phosphorylase)
- PPIF (peptidylprolyl isomerase F)
- PRKCD (protein kinase C delta)
- PTGS2 (prostaglandin-endoperoxide synthase 2)
- PTPRE (protein tyrosine phosphatase receptor type E)
- RAB25 (RAB25, member RAS oncogene family)
- RBPJ (recombination signal binding protein for immunoglobulin kappa J region)
- RGS4 (regulator of G protein signaling 4)
- SEL1L3 (SEL1L family member 3)
- SERPINB1 (serpin family B member 1)
- SLC1A1 (solute carrier family 1 member 1)
- SLC20A1 (solute carrier family 20 member 1)
- SOX9 (SRY-box transcription factor 9)
- SPHK1 (sphingosine kinase 1)
- SPRY2 (sprouty RTK signaling antagonist 2)
- STC1 (stanniocalcin 1)
- STX1A (syntaxin 1A)
- TCFL5 (transcription factor like 5)
- TFPI (tissue factor pathway inhibitor)
- TGFA (transforming growth factor alpha)
- TLR4 (toll like receptor 4)
